Organism: Homo sapiens
Source: Harmonizome dataset CM4AI KOLF21J CRISPRi Gene Perturbation Atlas
Set type: gene perturbation
Association: gene-gene perturbation associations by differential expression of gene A following perturbation of gene B
Measurement: gene expression by RNA-seq

Increased expression (170):
SYCP2, GRXCR2, CXCL1, TF, PADI1, TGM6, SPRR2A, PPEF2, TM4SF1, PLIN4, PARP3, OR8D4, RNF17, FETUB, CABCOCO1, BCL2L15, CYP27B1, SLC28A3, C17orf113, SPMAP2L, CFAP97D2, ADAMTS18, HTR1B, TMEM52B, SPINT3,
DNAJC5G, RIMBP3C, LRRD1, APOA2, NAPSA, ALB, SLC6A18, SPINK14, PLIN1, DIRAS3, FGL2, TNFSF15, TCHH, GJB5, HES5, ANKRD53, SIRPB2, OR10A2, MUC1, TMEM151A, PDILT, FAM153A, HBG2, MEIOSIN, TYROBP,
H1-6, CCN3, CBLIF, PLPP4, H1-8, GARIN6, CPHXL, SMIM45, TMA7B, CIMIP3, NOTCH2NLB, TEX53, ALX4, TNFSF8, OASL, GGT5, IL31RA, TLR1, SLAMF7, RAG2, NR0B1, C9, ADIG, FGFBP2, PNPLA1,
TMEM119, PRG4, KL, SPATA22, DRC5, ADH6, PHOX2A, TEKT2, CLEC18C, P2RY13, AGXT2, PCDHGA4, C22orf42, CSF1R, APOC4, NPFFR1, HMGCS2, AQP7, KLHL6, TIGIT, PCDH12, FSHR, CHRNA1, CFH, PDK4,
GOLGA8R, TTC22, NMBR, LYPD5, PSG9, SLC38A8, DND1, OR14J1, PLA2G12B, AGAP2, ITGB7, SMIM22, TCF21, IHH, ABRA, MRGPRX2, SLITRK1, DCST1, GPR179, PLGLB2, C4BPA, PADI6, SSX1, PPP1R3G, FAM25G,
TBC1D21, ADH7, STEAP4, OR13A1, IER5L, DMTN, WFDC13, HEMGN, SPICE1, G0S2, ABCB5, GOLGA6L7, SLC16A8, KIF16B, PDE11A, SPMIP4, PAIP2B, MASP1, ZFHX3, RCL1, GPR146, VWA3A, ENPP2, MFSD2A, KLC3,
BOK, MB21D2, LARGE2, PEA15, VPS37B, GABRR1, GJD3, GPR83, MFN2, TRPC7, GPR12, CRISPLD2, FAXDC2, RPA2, CEPT1, USP38, GLIS3, VPS16, LCTL, PLOD2

Decreased expression (82):
- SMKR1 (small lysine rich protein 1)
- SMPD2 (sphingomyelin phosphodiesterase 2)
- UPK3B (uroplakin 3B)
- ELAVL3 (ELAV like RNA binding protein 3)
- ATP6V1G2 (ATPase H+ transporting V1 subunit G2)
- DUSP10 (dual specificity phosphatase 10)
- TRPM8 (transient receptor potential cation channel subfamily M member 8)
- ACSM1 (acyl-CoA synthetase medium chain family member 1)
- MTOR (mechanistic target of rapamycin kinase)
- RPA4 (replication protein A4)
- TRAF3 (TNF receptor associated factor 3)
- SCIN (scinderin)
- DNAH2 (dynein axonemal heavy chain 2)
- PDE6A (phosphodiesterase 6A)
- CRB1 (crumbs cell polarity complex component 1)
- BRINP3 (BMP/retinoic acid inducible neural specific 3)
- F7 (coagulation factor VII)
- GMFG (glia maturation factor gamma)
- TDRD6 (tudor domain containing 6)
- USP50 (ubiquitin specific peptidase 50)
- STRIT1 (small transmembrane regulator of ion transport 1)
- ZNF2 (zinc finger protein 2)
- NYX (nyctalopin)
- TCAP (titin-cap)
- RBM20 (RNA binding motif protein 20)
- CCER2 (coiled-coil glutamate rich protein 2)
- PRPH2 (peripherin 2)
- PDCD1LG2 (programmed cell death 1 ligand 2)
- KRT86 (keratin 86)
- MDGA1 (MAM domain containing glycosylphosphatidylinositol anchor 1)
- WBP2NL (WBP2 N-terminal like)
- CRYBB2 (crystallin beta B2)
- POLR2J2 (RNA polymerase II subunit J2)
- TMEM160 (transmembrane protein 160)
- PRKCG (protein kinase C gamma)
- C6orf47 (chromosome 6 open reading frame 47)
- NRP1 (neuropilin 1)
- CCDC127 (coiled-coil domain containing 127)
- TMX2 (thioredoxin related transmembrane protein 2)
- IRF3 (interferon regulatory factor 3)
- RAPGEFL1 (Rap guanine nucleotide exchange factor like 1)
- ZFR2 (zinc finger RNA binding protein 2)
- MYO19 (myosin XIX)
- TMSB15B (thymosin beta 15B)
- TIGD6 (tigger transposable element derived 6)
- MAT2A (methionine adenosyltransferase 2A)
- CLIP3 (CAP-Gly domain containing linker protein 3)
- EXOC2 (exocyst complex component 2)
- SEMA4F (ssemaphorin 4F)
- PDZRN3 (PDZ domain containing ring finger 3)
- NOXO1 (NADPH oxidase organizer 1)
- TAS2R31 (taste 2 receptor member 31)
- TAMALIN (trafficking regulator and scaffold protein tamalin)
- CPZ (carboxypeptidase Z)
- SULT1C2 (sulfotransferase family 1C member 2)
- GCA (grancalcin)
- CARMIL3 (capping protein regulator and myosin 1 linker 3)
- FRMD1 (FERM domain containing 1)
- TRIP11 (thyroid hormone receptor interactor 11)
- PALLD (palladin, cytoskeletal associated protein)
- TRAK1 (trafficking kinesin protein 1)
- TMEM269 (transmembrane protein 269)
- TBC1D2 (TBC1 domain family member 2)
- DRC3 (dynein regulatory complex subunit 3)
- ZNF324B (zinc finger protein 324B)
- HAUS7 (HAUS augmin like complex subunit 7)
- PPP1R8 (protein phosphatase 1 regulatory subunit 8)
- PYCR1 (pyrroline-5-carboxylate reductase 1)
- CELSR3 (cadherin EGF LAG seven-pass G-type receptor 3)
- CNOT1 (CCR4-NOT transcription complex subunit 1)
- GPR63 (G protein-coupled receptor 63)
- LRRC4C (leucine rich repeat containing 4C)
- LGI4 (leucine rich repeat LGI family member 4)
- TRPC5 (transient receptor potential cation channel subfamily C member 5)
- BCL2L11 (BCL2 like 11)
- SALL3 (spalt like transcription factor 3)
- ULK3 (unc-51 like kinase 3)
- PKN2 (protein kinase N2)
- HLA-DRA (major histocompatibility complex, class II, DR alpha)
- TMEM265 (transmembrane protein 265)
- ETV1 (ETS variant transcription factor 1)
- EXOSC9 (exosome component 9)

Gene set: STAT5A
signal transducer and activator of transcription 5A. The protein encoded by this gene is a member of the STAT family of transcription factors. In response to cytokines and growth factors, STAT family members are phosphorylated by the receptor associated kinases, and then form homo- or heterodimers that translocate to the cell nucleus where they act as transcription activators. This protein is activated by, and mediates the responses of many cell ligands, such as IL2, IL3, IL7 GM-CSF, erythropoietin, thrombopoietin, and different growth hormones. Activation of this protein in myeloma and lymphoma associated with a TEL/JAK2 gene fusion is independent of cell stimulus and has been shown to be essential for tumorigenesis. The mouse counterpart of this gene is found to induce the expression of BCL2L1/BCL-X(L), which suggests the antiapoptotic function of this gene in cells. Alternatively spliced transcript variants have been found for this gene. [provided by RefSeq, Dec 2013] (NCBI Entrez Gene Database, 6776)
